Organism: Mus musculus
Source: Enrichr library HDSigDB Mouse 2021
Set type: gene signatures collected for Huntington's disease research
Resource: https://www.hdinhd.org/

Genes (122):
- Ahi1 (Abelson helper integration site 1)
- Alkbh1 (alkB homolog 1, histone H2A dioxygenase)
- Alkbh7 (alkB homolog 7)
- Ap5m1 (adaptor-related protein complex 5, mu 1 subunit)
- Arl15 (ADP-ribosylation factor-like 15)
- Arpp19 (cAMP-regulated phosphoprotein 19)
- Arsg (arylsulfatase G)
- Arsk (arylsulfatase K)
- Atf7ip (activating transcription factor 7 interacting protein)
- Atp6v1a (ATPase, H+ transporting, lysosomal V1 subunit A)
- Avp (arginine vasopressin)
- Baalc (brain and acute leukemia, cytoplasmic)
- Bag6 (BCL2-associated athanogene 6)
- Bbs9 (Bardet-Biedl syndrome 9)
- Bnip2 (BCL2/adenovirus E1B interacting protein 2)
- Brd9 (bromodomain containing 9)
- Cacna1d (calcium channel, voltage-dependent, L type, alpha 1D subunit)
- Casp9 (caspase 9)
- Ccdc107 (coiled-coil domain containing 107)
- Ccdc148 (coiled-coil domain containing 148)
- Cdca2 (cell division cycle associated 2)
- Clptm1 (cleft lip and palate associated transmembrane protein 1)
- Coq7 (demethyl-Q 7)
- Cpt2 (carnitine palmitoyltransferase 2)
- Cpxm1 (carboxypeptidase X, M14 family member 1)
- Ctnna2 (catenin alpha 2)
- Dclre1a (DNA cross-link repair 1A)
- Dip2b (disco interacting protein 2 homolog B)
- Dlk1 (delta like non-canonical Notch ligand 1)
- Dync1i2 (dynein cytoplasmic 1 intermediate chain 2)
- Eml1 (echinoderm microtubule associated protein like 1)
- Emp3 (epithelial membrane protein 3)
- Exoc5 (exocyst complex component 5)
- Ext2 (exostosin glycosyltransferase 2)
- Farp1 (FERM, ARH/RhoGEF and pleckstrin domain protein 1)
- Fermt2 (fermitin family member 2)
- Fmc1 (formation of mitochondrial complex V assembly factor 1)
- Gpr108 (G protein-coupled receptor 108)
- H2ac22 (H2A clustered histone 22)
- H2ac4 (H2A clustered histone 4)
- H2bc14 (H2B clustered histone 14)
- H3c13 (H3 clustered histone 13)
- Hdac5 (histone deacetylase 5)
- Hoxa4 (homeobox A4)
- Hoxc9 (homeobox C9)
- Huwe1 (HECT, UBA and WWE domain containing 1)
- Hydin (HYDIN, axonemal central pair apparatus protein)
- Kctd9 (potassium channel tetramerisation domain containing 9)
- Lingo3 (leucine rich repeat and Ig domain containing 3)
- Lrp2 (low density lipoprotein receptor-related protein 2)
- Lrp8 (low density lipoprotein receptor-related protein 8, apolipoprotein e receptor)
- Lrrc28 (leucine rich repeat containing 28)
- Lrrc41 (leucine rich repeat containing 41)
- Mphosph6 (M phase phosphoprotein 6)
- Mrpl1 (mitochondrial ribosomal protein L1)
- Mrpl3 (mitochondrial ribosomal protein L3)
- Naa15 (N(alpha)-acetyltransferase 15, NatA auxiliary subunit)
- Naa50 (N(alpha)-acetyltransferase 50, NatE catalytic subunit)
- Nfic (nuclear factor I/C)
- Nhlrc2 (NHL repeat containing 2)
- Nphp4 (nephronophthisis 4 (juvenile) homolog (human))
- Npr3 (natriuretic peptide receptor 3)
- Npy1r (neuropeptide Y receptor Y1)
- Nr4a3 (nuclear receptor subfamily 4, group A, member 3)
- Nrf1 (nuclear respiratory factor 1)
- Nudt18 (nudix hydrolase 18)
- Oca2 (oculocutaneous albinism II)
- Odad2 (outer dynein arm docking complex subunit 2)
- Otx1 (orthodenticle homeobox 1)
- Parg (poly (ADP-ribose) glycohydrolase)
- Pbx2 (pre B cell leukemia homeobox 2)
- Pcdhb17 (protocadherin beta 17)
- Per3 (period circadian clock 3)
- Pex7 (peroxisomal biogenesis factor 7)
- Pigm (phosphatidylinositol glycan anchor biosynthesis, class M)
- Pkp4 (plakophilin 4)
- Polr1c (polymerase (RNA) I polypeptide C)
- Ppp2r3a (protein phosphatase 2, regulatory subunit B'', alpha)
- Prdm9 (PR domain containing 9)
- Prpf31 (pre-mRNA processing factor 31)
- Psd4 (pleckstrin and Sec7 domain containing 4)
- Ptgds (prostaglandin D2 synthase (brain))
- Ranbp2 (RAN binding protein 2)
- Ranbp3 (RAN binding protein 3)
- Rftn1 (raftlin lipid raft linker 1)
- Rmrp (RNA component of mitochondrial RNAase P)
- Rpl14 (ribosomal protein L14)
- Rpl32 (ribosomal protein L32)
- Siae (sialic acid acetylesterase)
- Slc16a6 (solute carrier family 16 (monocarboxylic acid transporters), member 6)
- Slc8a2 (solute carrier family 8 (sodium/calcium exchanger), member 2)
- Slirp (SRA stem-loop interacting RNA binding protein)
- Smarcc2 (SWI/SNF related BAF chromatin remodeling complex subunit C2)
- Smim20 (small integral membrane protein 20)
- Snrnp40 (small nuclear ribonucleoprotein 40 (U5))
- Spa17 (sperm autoantigenic protein 17)
- Spatc1 (spermatogenesis and centriole associated 1)
- Spatc1l (spermatogenesis and centriole associated 1 like)
- Spcs3 (signal peptidase complex subunit 3 homolog (S. cerevisiae))
- Spred2 (sprouty-related EVH1 domain containing 2)
- Srfbp1 (serum response factor binding protein 1)
- Syngap1 (synaptic Ras GTPase activating protein 1 homolog (rat))
- Tcp11l2 (t-complex 11 (mouse) like 2)
- Tfap2e (transcription factor AP-2, epsilon)
- Tfpt (TCF3 (E2A) fusion partner)
- Thap7 (THAP domain containing 7)
- Tox2 (TOX high mobility group box family member 2)
- Triobp (TRIO and F-actin binding protein)
- Trip13 (thyroid hormone receptor interactor 13)
- Tsen15 (tRNA splicing endonuclease subunit 15)
- Tspyl5 (testis-specific protein, Y-encoded-like 5)
- Ttc23 (tetratricopeptide repeat domain 23)
- Txlng (taxilin gamma)
- Uba1 (ubiquitin-like modifier activating enzyme 1)
- Uqcrc2 (ubiquinol cytochrome c reductase core protein 2)
- Uqcrh (ubiquinol-cytochrome c reductase hinge protein)
- Usp30 (ubiquitin specific peptidase 30)
- Wbp1l (WW domain binding protein 1 like)
- Xk (X-linked Kx blood group antigen, Kell and VPS13A binding protein)
- Yap1 (yes-associated protein 1)
- Yipf3 (Yip1 domain family, member 3)
- Znhit2 (zinc finger, HIT domain containing 2)

Set: Changes In DNA Methylation In Parietal Lobe Of HD Vs Control GSE72778
Study: GSE72778
